Organism: Mus musculus
Source: Enrichr library SysMyo Muscle Gene Sets
Set type: genes differentially expressed in disease samples or models against controls
Resource: http://sys-myo.rhcloud.com/

Down-regulated or lower (94):
- Acadvl (acyl-Coenzyme A dehydrogenase, very long chain)
- Adsl (adenylosuccinate lyase)
- Akap12 (A kinase anchor protein 12)
- Akap8 (A kinase anchor protein 8)
- Ap4e1 (adaptor-related protein complex AP-4, epsilon 1)
- Armh4 (armadillo-like helical domain containing 4)
- Arrdc3 (arrestin domain containing 3)
- As3mt (arsenite methyltransferase)
- Atad3a (ATPase family, AAA domain containing 3A)
- Blnk (B cell linker)
- Cabcoco1 (ciliary associated calcium binding coiled-coil 1)
- Ccdc146 (coiled-coil domain containing 146)
- Cdkl5 (cyclin dependent kinase like 5)
- Chd6 (chromodomain helicase DNA binding protein 6)
- Clpb (ClpB caseinolytic peptidase B)
- Cmbl (carboxymethylenebutenolidase homolog)
- Cnot2 (CCR4-NOT transcription complex, subunit 2)
- Cpeb1 (cytoplasmic polyadenylation element binding protein 1)
- Ddx41 (DEAD box helicase 41)
- Ddx5 (DEAD box helicase 5)
- Dnajb1 (DnaJ heat shock protein family (Hsp40) member B1)
- Dusp11 (dual specificity phosphatase 11 (RNA/RNP complex 1-interacting))
- Efr3b (EFR3 homolog B)
- Egr1 (early growth response 1)
- Elovl1 (ELOVL fatty acid elongase 1)
- Eml1 (echinoderm microtubule associated protein like 1)
- Etv6 (ets variant 6)
- Fat4 (FAT atypical cadherin 4)
- Fbxw7 (F-box and WD-40 domain protein 7)
- Fem1c (fem 1 homolog c)
- Ficd (FIC domain containing)
- Fnbp1l (formin binding protein 1-like)
- Fosl2 (fos-like antigen 2)
- Frmd6 (FERM domain containing 6)
- G0s2 (G0/G1 switch gene 2)
- Hcfc2 (host cell factor C2)
- Hnrnpd (heterogeneous nuclear ribonucleoprotein D)
- Ica1 (islet cell autoantigen 1)
- Ice1 (interactor of little elongation complex ELL subunit 1)
- Ifrd1 (interferon-related developmental regulator 1)
- Ints2 (integrator complex subunit 2)
- Isg20l2 (interferon stimulated exonuclease gene 20-like 2)
- Jtb (jumping translocation breakpoint)
- Kctd6 (potassium channel tetramerisation domain containing 6)
- Mief2 (mitochondrial elongation factor 2)
- Mipep (mitochondrial intermediate peptidase)
- Mlxip (MLX interacting protein)
- Morc2a (microrchidia 2A)
- Msh6 (mutS homolog 6)
- Necap1 (NECAP endocytosis associated 1)
- Myc (Myc proto-oncogene, bHLH transcription factor)
- Npat (nuclear protein in the AT region)
- Nrn1 (neuritin 1)
- P3h4 (prolyl 3-hydroxylase family member 4 (non-enzymatic))
- Pdcd11 (programmed cell death 11)
- Pnpt1 (polyribonucleotide nucleotidyltransferase 1)
- Pola2 (polymerase (DNA directed), alpha 2)
- Ppp4r2 (protein phosphatase 4, regulatory subunit 2)
- Pspc1 (paraspeckle protein 1)
- Pxylp1 (2-phosphoxylose phosphatase 1)
- Rab8b (RAB8B, member RAS oncogene family)
- Rbm27 (RNA binding motif protein 27)
- Rbmx2 (RNA binding motif protein, X-linked 2)
- Rnd3 (Rho family GTPase 3)
- Rock2 (Rho-associated coiled-coil containing protein kinase 2)
- Rtca (RNA 3'-terminal phosphate cyclase)
- Sap30 (Sin3A associated protein 30)
- Scamp1 (secretory carrier membrane protein 1)
- Sec23b (SEC23 homolog B, COPII coat complex component)
- Sgcd (sarcoglycan, delta (dystrophin-associated glycoprotein))
- Shtn1 (shootin 1)
- Slc25a36 (solute carrier family 25, member 36)
- Slc38a4 (solute carrier family 38, member 4)
- Spata13 (spermatogenesis associated 13)
- Tab3 (TGF-beta activated kinase 1/MAP3K7 binding protein 3)
- Taf1a (TATA-box binding protein associated factor, RNA polymerase I, A)
- Tasor (transcription activation suppressor)
- Tbcd (tubulin-specific chaperone d)
- Thbs1 (thrombospondin 1)
- Tmem128 (transmembrane protein 128)
- Tmem47 (transmembrane protein 47)
- Tox3 (TOX high mobility group box family member 3)
- Utp18 (UTP18 small subunit processome component)
- Uty (ubiquitously transcribed tetratricopeptide repeat containing, Y-linked)
- Wapl (WAPL cohesin release factor)
- Wsb1 (WD repeat and SOCS box-containing 1)
- Xrn2 (5'-3' exoribonuclease 2)
- Zbtb11 (zinc finger and BTB domain containing 11)
- Zfp26 (zinc finger protein 26)
- Zfp639 (zinc finger protein 639)
- Zfp770 (zinc finger protein 770)
- Zfyve16 (zinc finger, FYVE domain containing 16)
- Zng1 (Zn regulated GTPase metalloprotein activator 1)
- Zzz3 (zinc finger, ZZ domain containing 3)

Gene list: MGS868 Murine age34wk heart angiotensin2 treated v control GSE29145
Study: GSE29145
